Organism: Rattus norvegicus
Source: Enrichr library DrugMatrix
Set type: genes differentially expressed in rat or human cells and tissues after a compound
Resource: https://ntp.niehs.nih.gov/drugmatrix/

Up-regulated or higher (284):
Acaa1b Acaa2 Acsl3 Acsl4 Adora3 Adtrp Auh Aif1 Akap4 Akr1b15 Akr7a3 Alpk3 Amfr Anapc2 Ankrd13c Araf Arfgef1 Arhgap18 Asic3 Asxl1 Atp1b1 Atp2b1 Atp5f1a Baat Banf1
Baz1b Bcap31 Bdh2 Bkgd Brd2 Btg2 Bud31 C1h11orf58 Capn15 Cav1 Ccni Ccnt2 Cdc42 Cdkn2c Cdv3l1 Cebpd Chd1l Chmp5 Chpt1 Chst10 Ciao2b Cib1 Cidea Clcn1 Clta
Clybl Commd6 Comt Cpd Cpt1a Crmp1 Cryab Cryz Cx3cl1 Cyp2e1 Dapk1 Decr1 Depp1 Dgat2 Dnajc8 Dusp2 Dusp7 Dyrk2 Eci3 Ehhadh Eif3h Ephx1 Esd Etfb F3
Faap24 Fabp4 Fbxo9 Fhl1 Fmo3 Fth1 Furin Fzd5 G0s2 G6pc1 Gadd45a Gchfr Gclc Gclm Ghdc Gk Glb1 Gldc Glod5 Glul Glyatl2 Gpx3 Gsr Gstm1 Gsta3 Gstp1
Guk1 Hadh Hadhb Hand1 Hao2 Hddc3 Hdip1 Herpud1 Hibadh Hmga2 Hmgb1 Hrg Hsd17b10 Hspa5 Hspa8 Ibsp Ifrd1 Il33 Inhbe Ip6k1 Irf2bpl Ivns1abp Jun Kank1 Katnbl1
Kcna2 Kcnt1 Kiaa1191 Kmo Kmt2b Kti12 L3hypdh Lad1 Lage3 LOC120102456 Lrpap1 Lsm5 Mag Mccc1 Med1 Mgat3 Mgp Mmp2 Mrfap1 Mrpl41 Mrps30 Mrps5 Mtrf1l Mtss1 Myh11
Nat8f3 Ncbp1 Ndufa5 Ndufb11 Ndufb5 Ndufb8 Ndufv2 Nf1 Nit2 Nlgn2 Nme2 Nomo1 Npc2 Nprl2 Nptxr Nr1h4 Odc1 Osgin1 Pabir1 Pah Papss1 Paxx Pbld1 Pck1 Pcmtd2
Pcsk7 Pdpk1 Pecr Per1 Perp Pgcka1 Pkd2 Pklr Plaat3 Pld2 Plpbp Pmp22 Pnpla2 Pold4 Polr2f Popdc2 Ppargc1a Ppfibp1 Ppp2cb Ppp4r3a Prss8 Ptcd3 Pum2 Pxmp2 Pxmp4
Rab6a Rai14 Ran Rbm39 Rbp1 Ren Rere Rida Rnasek Rnf128 Rpl29 Rpl35a Rps19 Rps20 Rps5 Rps6 Rrp7a Sars1 Scn4a Sdcbp Sec23b Secisbp2l Selenoh Serpini2 Sert1
Sertad2 Shmt2 Sik1 Slc15a1 Slc25a25 Slc25a30 Slc25a45 Slc29a3 Slc35b2 Slc3a1 Slpi Smad5 Smc3 Snw1 Sod1 Son Sorbs1 Spag9 Src Srrm2 Ssna1 Sts Suclg1 Swi5 Tacr1
Taf4 Tbca Tent4b Tgoln2 Timm8a1 Tmem150a Tmem252 Tns1 Tpd52l2 Tpm2 Tprkb Tsc22d1 Tsc22d3 Txn1 Ubl3 Ucp1 Ugdh Ugp2 UGT1A6 Uqcrh Usp2 Usp5 Vdac2 Vegfa Vipr1
Vmp1 Vps51 Wsb2 Zc3h15-ps3 Zfp36 Zfp36l1 Zfyve21 Zwint

Down-regulated or lower (316):
Aadat, Abhd14b, Acadl, Acadm, Acta2, Actl6a, Acy1, Acyp1, Adprs, Agxt2, Ahcy, Akr1a1, Alas2, Anapc11, Ankmy2, Anp32e, Anpep, Anxa1, Ap2m1, Apcs, Aspg, Atp5f1c, Atp5f1d, Atp5mc1, Atp5mc2,
Atp5mc3, Atp5mf, Atp5po, Atp6ap2, Atp6v0e2, Atp6v1c1, Babam2, Bckdhb, Bex3, Bmal1, Bola3, Bri3, Bsg, C18h18orf32, C5h1orf210, Ca2, Calb1, Calm2, Canx, Casr, Ccdc47, Cd74, Cdc50a, Cela1, Ces1c,
Cfl1, Cideb, Cisd1, Cisd3, Cln6, Cltc, Cmpk1, Cndp1, Coa5, Coprs, Cops4, Cops9, Coq7, Cotl1, Cox5a, Cox7b, Csde1, Cstb, Ctbp1, Ctsl, Cul3, Cyb5a, Cycs, Dab2ip, Dao,
Dcn, Ddx6, Defb1, Dek, Dgkg, Dhrs1, Dio1, Dnpep, Dnttip2, Dohh, Dpp7, Dpys, Dram2, Dus1l, Egf, Eif2s1, Eif4g2, Eif5, Emc10, Eps8, Erp29, Espn, Ethe1, Exosc4, Fads1,
Fahd2a, Fam120a, Fam98a, Fbln5, Fbp1, Fbxo22, Fbxo7, Fbxw5, Fcgrt, Fibp, Fmo1, Fuom, Fxyd2, Galnt11, Gatad1, Gatm, Ggh, Grhpr, Gsta2, Gstt3, Gucy1b2, H1f0, Haao, Hbs1l, Hmgn1,
Iah1, Idh3g, Igfbp5, Igsf11, Immt, Itm2c, Itpa, Jtb, Kansl2, Kat2b, Kdelr1, Khk, Klc4, Klf9, Pnp, Kmt5a, Lactb2, Lamp1, Lamtor1, Laptm4b, Ldha, Ldhb, LOC302085, Lrp2, Lyz2,
Macroh2a1, Maf1, Manba, Map3k12, Map4k3, Mbd3, Mdh2, Mesd, Mgst1, Mpp1, Mpst, Mrpl16, Mrpl17, Mrpl28, Mrps7, Msrb1, Mtarc2, Mtch2, Nap1l4, Naxd, Ndfip1, Ndrg1, Ndufaf8, Nedd4, Nedd8,
Nek7, Nherf1, Nisch, Nit1, Nnt, Npm1, Nudt16l1, Osbpl9, Pcyt1a, Pdcd6ip, Pdzk1ip1, Pgam1, Pgap6, Phb2, Pkig, Plac8, Plbd2, Plekhb2, Pllp, Ppp1ca, Ppp1cc, Prdx2, Prph, Psat1, Psma1,
Psmb10, Psmb3, Psmb7, Psmc2, Psmd3, Psme1, Psph, Pts, Pttg1ip, Rab11a, Rab11b, Rab17, Rab29, Rack1, Ranbp1, Rarres2, Rbm8a, RGD1561181, RGD1564906, RGD1565157, Rnf10, Rnf7, Rnpep, Rpl10, Rpl10a,
Rpl12, Rpl21, Rpl23, Rpl32, Rpl39, Rpl6, Rps10, Rps11, Rps15, Rps17, Rpsa, Rraga, RT1-Da, Rtl8a, S100a1, Sae1, Samm50, Sccpdh, Sdf2l1, Sdhb, Sdhd, Sec22b, Selenop, Sephs1, Serp1,
Sesn1, Sf3b2, Sgta, Slc16a1, Slc19a1, Slc22a1, Slc22a12, Slc22a18, Slc22a2, Slc25a3, Slc2a5, Slc37a4, Slc38a3, Slc4a4, Slc66a2, Slc6a18, Slc6a8, Slc7a7, Slco1a8, Snapin, Spp2, Sptbn1, Srsf5, Ssr2, Stmn1,
Sumo3, Tagln2, Tff3, Tgm2, Thada, Thnsl2, Timm13, Timm23, Tmed10, Tmed2, Tmed7, Tmem126a, Tmem134, Tmem218, Tmem256, Tmlhe, Tollip, Tprg1l, Trak1, Trim2, Tst, Ttc1, Tuba1b, Tubb4b, Tubb5,
Txnip, Tyrobp, Uap1l1, Ube2r2, Ube2z, Umod, Upb1, Use1, Uso1, Vps29, Wbp2, Wdfy1, Xylb, Zdhhc16, Zfand6, Zfp469

Set: Bithionol-333 mg/kg in Corn Oil-Rat-Kidney-1d
